# Lin28A Over-Expression Rnaseq GSE93256 1

Organism: Homo sapiens
Source: Enrichr library RNAseq Automatic GEO Signatures Human
Set type: genes differentially expressed between conditions of a GEO RNA-seq study

Up-regulated or higher (250):
IGFL2, LCORL, RBKS, UGGT2, MUC20, SNRPCP4, TATDN1P1, PHACTR3, HNRNPA3P7, HBG2, CELSR2, PDE8A, MTND5P2, TACC2, OPRD1, FUS, MYO1E, SLFN5, F2RL2, GSTO2, CSRP2, ADGB, TYMP, LHFPL5, RHBG,
NANOG, DNALI1, TPM3P1, TSPAN14, TTLL4, ACTG1P9, INVS, TCF7, ANGPT4, MEFV, RP11-575G13.2, CTCFL, AC000367.1, CC2D2A, TIGD1, SRARP, CD247, RP11-124L9.2, PLCXD2, RP11-364L4.1, TSPAN32, MAP1A, SGK3, LIPG, LIG3,
MGST1, MKRN5P, LIN28A, NPIPB5, BMS1P2, MRC2, F2RL3, OXTR, KIAA0825, ASPA, OBSL1, RBBP4P1, ZNF233, ESPNP, SLC16A4, OCLN, RP11-453N18.1, R3HDM1, APPL1, NDUFAF4P4, ZNF843, PTPN14, SRGAP1, FKBP11, ODCP,
GTF2IP7, SYCP3, THEM4, ZNF442, EMP2, MCOLN3, PRDM2, FAM117B, UPB1, OSTCP8, BTBD9, ACTG1P3, NAT16, CSTPP1, KATNAL2, ERVFRD-1, C11orf21, SNRPGP18, FAM153B, MYO18A, SLC16A9, HTR2B, ANKRD55, TRIM13, KANK1,
RP4-604A21.1, STON2, ZNF20, NOSTRIN, GJC1, ELK3, SLC35E3, ATP11A, AL645728.1, SULT1C4, PLD1, FGF11, DICER1, MLANA, CFAP97D1, POU5F1B, LAX1, DPPA4, DST, ARID1B, FAM227A, CACNG8, MTND6P5, RERE, AC009237.8,
RPL18P10, NPIPB3, KATNBL1P3, ELF3, NPAP1, PSMG4, RGS17, ULK4P2, PCCA, RP11-44M6.3, RP11-730A19.5, AMN1, ZNF793, SLC16A3, ABL2, MMP7, KIF2A, TCF4, CHP2, CPT1C, RPS20P22, IL40, CTD-2554C21.2, TMEM67, ETF1P2,
OMD, ESPN, CTD-2311M21.2, PCYOX1, PLEKHG5, DDHD1, RP11-665C16.1, CCDC80, ZNF519, ASPN, PHLDB1, IQGAP2, MT-ATP8, ADAMTS4, RP11-253M7.3, PXYLP1, AC107081.1, BRAFP1, C2orf81, SRRM2, AMER3, NME9, INHA, CHRFAM7A, MT-ND4L,
ATAD3C, MPV17L, CORO2A, PDS5B, KMT2D, PPARGC1B, CBLB, NPM1P29, KCNRG, VPS33A, AP3B2, UHRF2P1, RP11-16E23.4, BMP2KL, MTCO1P19, RP11-529H22.1, ERN2, MNS1, TRIM66, RP1-102G20.2, NBEAL2, TSPAN19, GPM6A, CREB3L2, RP11-365D23.2,
RP11-43D4.2, PGK1, PNMT, GALNT10, SUMO2P8, PPP5D1P, CARINH, RP11-646I6.3, GIT2, DNAJB14, MTCO3P11, NPIPB4, FRMD5, GIPR, MTATP6P11, ALDH7A1, HIP1, HLA-DPB2, RP11-330C7.3, RP11-9E13.4, CFL1P1, PDE5A, SPIRE2, AAK1, KCTD9P1,
TRPV2, LINC02210, TNFRSF25, RPL7P49, LRRC8C, RP11-226E21.4, RP11-384A12.1, C2orf92, DDX3P1, RP11-288K12.1, NAV1, DUSP16, MBTPS2, MT-CYB, SLC24A2, EPM2A, EIF5AP2, EVI2A, AC002543.2, PAWR, AL353662.1, NCOA6, COBLL1, MS4A10, RP11-375N9.2

Down-regulated or lower (250):
AAMP, ABHD16A, ACADVL, ACTG1, ADAM15, ADM, AGA, AKAP12, AMFR, ANAPC16, AP2M1, APEH, APOBEC3A, ARF5, ARHGAP19, ARHGEF2, ARID5A, ARPC4, ASF1B, ASS1, ATF3, ATG101, ATP6V0D1, AZIN1, B2M,
BABAM1, BAD, BAP1, BBLN, BEX2, BLOC1S1, BLVRB, BMERB1, BRK1, BUD31, C6orf120, CA1, CA2, CA3, CAPRIN2, CAPZB, CCDC117, CCDC69, CCND3, CCS, CD40, CENPT, CHMP2B, CIAO2B, CLIC1,
CNN3, COLQ, COMT, CSNK1A1, CTNNA1, DAXX, DDB1, DDIT3, DDIT4, DGAT2, DHX16, DNAJC8, DNAJC9, DNAL4, DPM3, EFCAB14, EFNA1, EIF5A2, EMC9, ENSA, EPB41L2, EXOC7, FAM117A, FAM120AOS, FAM50A,
FBH1, FERMT3, FGFRL1, FMNL3, GCC1, GCH1, GCNT2, GFOD1, GFPT1, GMEB2, GMFG, GNAS, GNB2, GOT1, GPT2, GUCD1, H1-2, H2AC11, H2AC19, H2AC7, H2AZ1, H2BC26, H3-3B, H3C2, H4C3,
HAX1, HCCS, HDAC6, HDLBP, HES6, HLA-C, HMGB3, HMGN2, HSPA6, HYI, IFI27, IFRD2, IGHD, IL10RA, IMPA2, IPO13, JTB, KAT5, KIAA0930, KLHL7, LGALS3, LGALS9, LINC03040, LMNB2, LONP1,
MAD1L1, MAP2K2, MAP3K5, MCRS1, MGAT3, MICALL1, MIIP, MMADHC, MMD, MTCH1, MUS81, MYL12B, MYL6, MZT2B, NBPF14, NECAP2, NECTIN1, NELFE, NEURL1B, NGRN, NIBAN1, NOP10, NR1H2, NRIP3, NT5M,
NTRK1, OSBPL2, OST4, OVCA2, PAIP1, PARP10, PC, PCTP, PDZK1IP1, PEDS1-UBE2V1, PFDN1, PLEKHM2, PLIN2, PLOD3, PLXNB2, POLR3GL, POMGNT2, POMP, PPP2R5A, PPP4C, PPP4R1, PRDX6, PRPF40B, PSMA7, PSMB10,
PSMB4, PSMD3, PSMD8, PSME1, PSMG3, PTMS, RAB11FIP4, RBM18, RBM8A, RFX5, RHNO1, RP11-38J22.2, RPL22P5, RPL36AL, RSU1, SDF4, SEC14L2, SELENOS, SERF2, SESN2, SGPP1, SH3BGRL, SH3BGRL3, SHISA4, SIRT2,
SKA1, SLC2A4RG, SLC3A2, SLC50A1, SMIM3, SMOX, SNTB1, SNX3, SPINT2, SSBP3, STK25, STX11, TAP1, TARS1, TBCB, TCEA1, TCF3, TFDP1, TLE5, TMBIM6, TMEM183A, TMEM9B, TMOD2, TMSB4X, TOLLIP,
TPM3, TRIOBP, TSPO, TSPYL1, TSPYL2, TUBA4A, TXNDC12, UBA52, UBASH3B, UBE2L6, UBE2Q1, UBL3, UHMK1, UNC13D, VEGFA, XBP1, XG, XPOT, YBX1, YIF1A, YKT6, ZDHHC2, ZNF513, ZNF563, ZNF672

Study: GSE93256
